# CPC011 VCAP 6H-formoterol-10.0

Organism: Homo sapiens
Source: Enrichr library LINCS L1000 Chem Pert
Set type: genes differentially expressed after treatment with a drug or compound
Resource: https://clue.io/

Up-regulated or higher (26):
ANKRD12, ARPC2, ASMT, ATG3, ATP2B1, BCLAF1, BZW1, CASP1, CORO1A, DPYSL4, GLI2, HLA-DRA, ICOS, ITGA5, NPEPL1, PKLR, PRKG1, REEP4, RENBP, RPA1, RREB1, SERPINA6, TNIP1, URI1, WNT7A,
WSB2

Down-regulated or lower (13):
- ABR (ABR activator of RhoGEF and GTPase)
- ADCK2 (aarF domain containing kinase 2)
- CCDC144A (coiled-coil domain containing 144A)
- CCKBR (cholecystokinin B receptor)
- DSG2 (desmoglein 2)
- FGA (fibrinogen alpha chain)
- IMPDH1 (inosine monophosphate dehydrogenase 1)
- PIK3R3 (phosphoinositide-3-kinase regulatory subunit 3)
- PLEKHH3 (pleckstrin homology, MyTH4 and FERM domain containing H3)
- POLD4 (DNA polymerase delta 4, accessory subunit)
- PPIG (peptidylprolyl isomerase G)
- TRPM3 (transient receptor potential cation channel subfamily M member 3)
- ZNF862 (zinc finger protein 862)
